Organism: Mus musculus
Source: Enrichr library RNAseq Automatic GEO Signatures Mouse
Set type: genes differentially expressed between conditions of a GEO RNA-seq study

Up-regulated or higher (250):
Col1a1, Taldo1, Filip1l, Angptl4, Tubb3, Dmd, Csrp1, Tagln, Ssr4, Cyld, Lrrk1, Eaf1, Nus1, Irak1, Rras2, Magt1, Rhbdf1, Ahnak, Nrp1, Map4k5, Zdhhc2, Ppm1h, Ifit2, Calhm5, Ptpn21,
Nacc2, Pcdh18, Anxa2, Cryab, Ergic1, Sparc, Art3, Pdgfa, Afp, Rtn4rl2, Acot7, Gapdh, Snap47, Nav1, Myof, Cdk5rap2, Txndc12, Ifit3b, Plekhb1, Anln, Actn4, Pbdc1, Rgl1, Il16, Hook1,
Ckap4, Kank2, Rcn3, Rbms1, Prdm6, Msrb3, Hspg2, D630003M21Rik, Htra1, Laptm4a, Pacsin2, Calu, Flnb, Ppp1r18, H3c10, Loxl2, Fstl1, Antxr2, Tex19.2, Ugdh, Piezo1, Colgalt2, Peg10, Tulp3, Mid1,
Prkci, Klf4, Arhgef26, Mfhas1, H2bc14, H4c17, S100a4, Megf10, Cnn2, Dse, Rhoa, Ifit1, H4c11, Mgat2, Cldn12, Mki67, Emp1, Megf9, Col15a1, Dnm3, Pogk, Tbx2, Eeig1, Id3, Cst3,
Erlin1, Tacc1, Uaca, Zmym3, Hccs, Taf13, Olfml2a, Naa10, Smad7, Lmna, Greb1, Slc5a8, Tex15, Fgf2, Enpp2, Ntm, H2bc15, H2ac13, Cdh2, Myl6, Cald1, Pmp22, Slc43a1, Adgra2, BC003331,
Dusp1, Axl, Pdzrn3, Glis3, Dock7, Niban2, Agrn, P3h2, Npdc1, Ifit3, Rock2, Atoh8, Prrg4, Sav1, Ngf, Tspan4, Actn1, Aopep, Abcb7, Epb41l4b, Cyp26b1, Ophn1, Erdr1x, Ercc6l, Bin3,
Lgals3, Sorbs1, Oaf, Lpar4, L1cam, P4ha3, Col5a1, Dock5, Ttc39b, Flna, Cfap100, Klk11, Krt80, Col12a1, Sfxn3, Ajuba, Dlx1, P2rx7, Epha2, Klhl21, Fgfr3, Anxa5, Aff1, Arpc5, Zfp521,
Lats2, Peg3, Plpp1, Dlc1, Tnfrsf12a, Jag1, Afap1l2, Prrx1, Lama5, Pdzd2, Zbp1, Cpe, Timp2, Parva, Rhoj, Tor1aip1, Syde2, Gdnf, S100b, Fn1, Notch1, Zkscan5, Ccn1, Cavin1, Klhdc8a,
Gas7, Fam114a1, Tor1aip2, Dcaf8l, Stk10, Synm, Pcdh1, Plce1, Sorbs2, Pbxip1, Soat1, Cxcl10, P2ry10, Mbp, Aebp1, Notch2, Fkbp9, Itga1, Mrgprf, Id1, Tpm1, Cnn3, Rlim, Ngfr, Prc1,
Atp7a, Irs1, Crlf1, Nono, Plekhg1, Tax1bp3, Tsen15, Sipa1l2, Itprid2, Kirrel1, Atxn1, Nrcam, Clip1, Slc35f1, Rps4x, Myl9, Rhou, A130010J15Rik, Pgk1, Lbh, Alg6, Zfp637, Col2a1, Asxl3, Cux1

Down-regulated or lower (250):
5031439G07Rik, Abca2, Abcc5, Ada, Adamts1, Adamts9, Aff2, Ahi1, AI464131, Akap17b, Ankrd33b, Arhgap21, Arl4a, Armcx2, Armcx3, Armcx4, Armcx6, Arvcf, Asic4, Atcay, Atp6ap2, Atp6v1a, B3gnt5, Bin1, Bmerb1,
Btg2, C1galt1c1, Camk1, Camkv, Capn5, Capn6, Cask, Casp3, Cbs, Ccdc141, Ccnd1, Cd81, Cd82, Cdc42se2, Chic2, Chml, Chrdl1, Prn, Clcn2, Cntn1, Cog2, Col22a1, Cped1, Cpne7, Crmp1,
Cry1, Cspg5, Cst6, Cyfip2, D630039A03Rik, Cr2, Dennd11, Dgkd, Dip2c, Dusp16, Dyrk3, Ebag9, Ece1, Elapor2, Epn2, Etv1, Etv4, Etv5, Fabp7, Fam110c, Fam13c, Fchsd2, Flrt2, Fnbp1, Fndc3c1,
Frmd4b, Fth1, Fyn, Gabbr1, Gap43, Gfod1, Gfpt2, Gm13889, Gm15737, Gm8024, Gpd1, Gpr37, Gsx2, Hcn1, Hdac5, Hdac6, Heg1, Hid1, Hipk2, Hmgcs1, Hspa12b, Hvcn1, Idi1, Ift27, Igsf9b,
Ilrun, Inpp4b, Inpp5f, Insig1, Insr, Iqgap2, Irx6, Itga4, Jakmip2, Jcad, Kcnip3, Kctd3, Kdm7a, Mpp1, Kif5c, Kit, Kiz, Kmt2c, Kremen1, Krt18, Laptm4b, Ldhb, Lpin1, Lrp4, Lyn,
Maff, Magea8, Mageh1, Map3k1, Map7d2, Mapt, Marcksl1, Mfsd12, Mga, Mog, Morc4, Pfn2, Mpv17l, Mtss1, Mvp, Nalcn, Nckap5, Neu1, Nup210, Nxn, Olfml3, Olig2, Orai1, Oxr1, Pals2,
Pcdh15, Pcmtd2, Pde7b, Peli1, Pgap1, Pgbd5, Pgrmc1, Pid1, Pik3c2b, Pitpnc1, Pak1, Pla2g2f, Plekha2, Plxna2, Polq, Polr3k, Ppp1r16b, Prkcd, Pkd1, Prkd3, Prom2, Pstpip2, Ptprz1, Qdpr, Rapgef3,
Rasal2, Rbbp7, Rev3l, Rhoq, Rhox2g, Rhox2h, Rhpn2, Rragd, Ryr3, Scamp1, Sec11c, Sema3a, Sema3d, Sema6a, Sertm1, Sgk1, Sh3d19, Sh3pxd2b, Shroom4, Slc12a2, Slc16a7, Slc25a25, Slc25a27, Slc30a4, Slc4a8,
Slk, Smarca2, Sms, Sms-ps, Snx30, Acat2, Spry4, Sqle, Sqor, St3gal6, Sting1, Strbp, Stx3, Synj2, Tafa4, Tanc1, Tank, Tbc1d16, Tcaf1, Tceal8, Tcim, Tdrd7, Thbs2, Tle5, Tle6,
Tm7sf2, Tmeff1, Tmem178, Tmem255a, Tmem44, Tnks2, Tom1l2, Traf4, Trps1, Tspan12, Tspan7, Tyro3, Uba1, Ubr2, Unc5c, Usp54, Usp9x, Vash1, Vav3, Washc2, Zdhhc9, Zfp704, Zfp770, Znrf2, Zwint

Gene set: Gl261 Gdc Mns Gsc GSE94239 1
Study: GSE94239
